Gene set: vitamin c mus musculus gpl6246 gse19377 chdir
Species: Mus musculus
Database: Enrichr library Drug Perturbations from GEO 2014
Study: GSE19377
Set type: genes differentially expressed after treatment with a drug or compound
Resource: http://www.ncbi.nlm.nih.gov/geo/

Up-regulated or higher (160):
9930111J21Rik1, Adh7, Ahsg, AI607873, Akr1c18, Aldh1l1, Apol9a, As3mt, Avil, BC026585, Bex4, Bhmt2, C1ra, Ca3, Ccdc190, Ccl8, Cfb, Chil3, Clec3b, Clic3, Clns1a, CML3, Cmpk2, Coq3, Cubn,
Cyp27a1, Cyp3a44, Ddx60, Dhx58, Dpp4, Duxbl1, Ect2l, Lbp, Eola1, Fbxo32, Fcgr2b, Fetub, Fmo1, Frrs1, Gas2l3, Gbp11, Gbp2, Gbp3, Gbp4, Gbp9, Gdf3, Gdpgp1, Glipr1, Gm12888, Gm13749,
Gm4884, Gm5709, Gm7609, Gna14, Gstm6, Gtf3c2, H2-T24, Hdac9, Herc6, Hpgd, Ifi208, Ifi44, Ifit1, Ifit3, Ifit3b, Ifitm6, Igkv4-55, Iigp1b, Il1rl2, Ildr1, Irak3, Irf7, Irgm1, Itgb4, Itih5,
Kng1, Lcn5, Lgi2, Lipf, Lum, Lvrn, Ly6c2, Ly75, Mansc1, Mboat1, Mc3r, Mfsd2a, Morc1, Mx2, Myl9, Myo9a, Myocd, Myoz2, Nat8f6, Nefl, Nipal2, Npy2r, Oas1a, Oas1b, Oas2,
Oas3, Oasl2, Omg, Or2v1, Or4z4, Or5ac16, Or7e178, Parp12, Parp14, Pcbd1, Plp1, Pm20d1, Pmch, Potefam3a, Ppargc1a, Ranbp17, Rarres1, Rigi, Rpl11, Rtp4, Scn10a, Scube3, Serpina1c, Sh2d1b2, Sh3rf2,
Slc10a4, Slc13a5, Slc22a30, Gda, Slc27a3, Sncg, Snhg1, Sostdc1, Sp100, Spaca1, St6galnac1, Stat2, Strip2, Syk, Taf1d, Tcl1b2, Tfcp2l1, Tgtp2, Tlr2, Tmem184a, Trim30a, Trpc5os, Trpm3, Tspan8, Tuba3b,
Tyrp1, Unc93a2, Usp18, Vaultrc5, Vmn1r174, Vtcn1, Wdr25, Xaf1, Zbp1, Zfp961

Down-regulated or lower (137):
Tacr3 Bnip3 Tmeff2 Or10ag56 Lgalsl2 Cacng7 Stc1 Gabrb2 Mctp1 Chodl Dhrs3 Sema3e Or10ak9 Garin1a Mamld1 Adgrb3 Il4i1b Csmd3 Ms4a6d Plscr1l1 Foxd2 Or8k23 Or14c40 Lrrc3 Gm5409
Mthfd2 Or6n2 Or8k38 Cttnbp2 Or6c69b Lst1 Nr4a1 Pcdh9 Mrc1 Ptprd P4ha2 Fat3 Adgre1 Ca6 Marchf4 Sema3c Lyz2 Narf Usp17lc Ndnf Mmp3 Efhd1 Lgr5 Mir218-1 Or8g18
Gpr50 Nr4a2 Vmn1r89 Podn Sfn Pde7b Spp1 Ptchd1 Sema3d Stc2 Mzf1 Tslp Gpr21 Pfkl Nyx Gpr165 Fcrl2 Nrcam A530064D06RIK Slc24a3 Ccer1 Mrgpra9 Cdo1 Camk2n1 Zfp280b
Adgrl2 Alcam Nppc Anxa10 Kcnh5 Gm14403 AW551984 Pdk1 9530091C08Rik Kcnj12 Prss3 Ncam1 Phyhd1 Edil3 Gabre Homer2 Fibin Slc2a1 Tmem215 Unc13c Trib3 Hapln1 4921511C20Rik Slc6a9 Igfbp5
Tnfsf9 Vldlr Or4g17 Dgkb Egflam Tuft1 Adamts3 Pcdh10 Nr4a3 Pcdh11x Nrp2 Gnai1 Abracl P4ha1 Slc16a3 Aplp1 Chd7 Arhgap20 Spock2 Hnf4g Aspn Spock3 Mars1 Rgmb Cst9
Pcdh17 Igfbp3 Fabp7 Kcnj4 Tceal6 Ankrd37 Gabra1 Syt1 Ncam2 Prss3l Golim4 Ltbp4
